STK36
Homo sapiens, Harmonizome dataset LINCS L1000 CMAP CRISPR Knockout Consensus Signatures

serine/threonine kinase 36. This gene encodes a member of the serine/threonine kinase family of enzymes. This family member is similar to a Drosophila protein that plays a key role in the Hedgehog signaling pathway. This human protein is a positive regulator of the GLI zinc-finger transcription factors. Knockout studies of the homologous mouse gene suggest that defects in this human gene may lead to congenital hydrocephalus, possibly due to a functional defect in motile cilia. Because Hedgehog signaling is frequently activated in certain kinds of gastrointestinal cancers, it has been suggested that this gene is a target for the treatment of these cancers. Alternative splicing of this gene results in multiple transcript variants. [provided by RefSeq, Aug 2011] (NCBI Entrez Gene Database, 27148)

Link: https://ncbi.nlm.nih.gov/gene/27148
Set type: gene perturbation
Association: gene-gene associations by differential expression of gene A following perturbation of gene B
Measurement: gene expression by L1000 assay

Increased expression (250):
MAP7, CRYAB, TXNDC9, HSPA1A, AKR1C3, NEAT1, FABP4, TCTA, CD36, DHDDS, PHACTR2, RSAD2, ATF3, PLAAT3, GLS, CPB1, KLF6, ISG15, DUSP2, EGR1, RNASE1, GRN, IFIT1, TPD52L1, CKS2,
MFAP5, KRT19, CHGB, RGS1, PPFIBP2, HCP5, TUFT1, KLF9, CA4, NTRK2, MX1, ASNS, SIK1, PCNA, AQP1, DUSP5, IFI44L, STMN2, FAM30A, BBX, PROM1, ENTREP1, CRABP1, FOSB, MRPS30,
ELF5, CCN3, HMOX1, FMO2, LRP2, RABGAP1L, MS4A12, SLC38A2, AK1, LY96, ZNF117, ENPP1, DNAJA3, OXSR1, GALNT12, HK2, EGR2, STAM, CYP4B1, PFN2, SFTPB, MAP1LC3B, TEX10, ESRP1, CHI3L2,
RHOBTB3, ROPN1B, STX3, PLIN2, SPINK2, ARMCX1, GADD45A, SLC20A1, AIM2, MLLT3, PLIN1, HSD17B11, PPP1R15A, MCM2, SLC16A6, MAN2A1, AKR1C2, GNAS, CTSS, FOSL2, IL13RA2, MBL2, COL11A1, PDP1, ATP6V1C1,
BEX4, LSP1, NKX2-1, MIR22HG, LEP, UCP2, ZBTB38, GSK3B, CHAC1, CADM1, TIPARP, SPRING1, SLC26A2, CLCN3, SELENBP1, HOXD1, PHYH, NPC1, ADM, CITED2, IFI27, CCL8, ZNF43, ABCA8, MAPK6,
EIF5, MBOAT7, LMBRD1, KLF4, CDKN2AIP, VLDLR, RAD23B, TSPAN13, COQ10B, XYLT1, CACNA1A, MSH2, DEPTOR, DEPP1, FRYL, AQP8, ADH1B, MOSPD1, PPP2R5E, CTSA, YWHAH, CA2, RANBP2, GALNT1, ZEB2,
HCRTR1, NR4A1, NBPF10, GUCY1A1, KDELR3, PPIF, CAPN3, MCL1, PIK3R4, ARMCX3, MARCHF6, PLEKHB1, RAB7A, NR4A2, NRIP3, DSTN, CLEC3B, ATP7A, WSB1, CHIC2, POLR2D, UGP2, CDKN1A, ADIPOQ, HLA-F,
DAAM2, DSC2, EXOC7, HLA-DQA1, ZNF160, BHLHE41, AKAP10, DKFZP586I1420, VGLL4, CTSE, RASA4, HSPA6, UTP3, KHNYN, VTCN1, CD55, STX7, NAA15, FCER1A, HLA-A, DDX24, TRAPPC3, HERC6, STC2, TFEC,
EMC3, TMEM140, HLA-G, PGRMC2, PTER, IL6R, HLA-C, ATP10A, HSD17B2, RNF6, LUM, KRAS, TLK2, PLA2G4A, APLP2, NR4A3, SS18, CBFA2T3, PTGER4, DNAJB1, NEU1, PLEKHM1, DIP2A, UFD1, ATF7IP,
ZFAND5, CXCL10, TENT5A, CLCA4, SCARB2, MNDA, ZNF85, PERP, FKBP1B, AMOTL2, SH3BGRL3, HMGN3, FAM117A, MCOLN1, LTF, ST18, PHIP, FBXW12, REEP5, ZBTB43, P4HA2, ACP5, TALDO1, SMPDL3A, ACVR2A

Decreased expression (250):
CLEC11A, ROBO1, TSPAN8, PBX1, IGFBP5, SERPINF1, IGFBP2, RAMP1, SERPINE2, ALDH1A2, LRP4, EMILIN1, FABP1, DNAJB6, NID1, PRKCA, C1R, GAS1, TRIB2, MMP12, PI3, CXCL1, LCN2, GREM1, COL6A2,
RPS6KA2, DES, TNC, NPTX2, ENOPH1, SERPINB6, ELOVL2, CCL20, GRAMD1C, RARRES1, PEG3, SNCA, HTRA1, CNN3, COL5A2, DCXR, GMDS, PITPNC1, IDH2, FERMT2, CDC42EP3, THY1, COL15A1, SOBP, S100A7,
WWTR1, TIMM17B, PLK1, COL1A2, RAI14, GNA11, MGP, DCHS1, MEIS2, ASRGL1, AGR2, HAL, SCNN1A, ACP3, MEIS1, TNNT1, ALDOB, C7, CHST15, CNN1, BCHE, WNT5A, CAV1, SLPI, DLK1,
NR2F1, PIPOX, KLK10, SPARC, LOXL2, ID3, NR2F2, PAH, PWP1, FJX1, CANT1, FSTL1, NELL2, MUC16, SORD, SDC1, NHS, GUCY2C, MOXD1, COL6A3, NME4, STEAP1, LPP, ST6GAL1, BGN,
ALCAM, SFRP1, ACTA2, CNTN1, TMC5, CAV2, ZNF185, MSLN, PLAT, PDGFA, ALDH1A3, NQO2, TRPM4, ADORA2B, NACC2, DPEP1, CSPG5, ATXN1, NUSAP1, LGALS1, RLIG1, IL1RAP, TGFB1I1, LYPD1, FXYD6,
CRYBG1, ELK3, APOC2, ACTG2, PDZD2, CTDSPL, LTBP1, BIRC5, ATG3, NDRG1, MSMB, CAMK2N1, SAMD4A, F2R, GPX2, COL6A1, MT1H, KCTD12, FRAT2, EPHB2, CCNB2, EIF4EBP1, KLK3, BPHL, S100A9,
COL1A1, CYP4F3, SUB1, TGM2, FGFBP1, ARHGAP29, HMGCS1, FLNA, H1-10, MECOM, MT1HL1, ALDH9A1, CADPS2, COL3A1, CRISPLD2, FGFR3, MMP9, NUDT11, SERPINB3, SDC3, CLPX, NELL1, G6PC1, PSAT1, OLFM4,
SLC6A1, PODXL, CD93, ADGRG2, FST, CSGALNACT1, COL4A1, SLCO1B3, KLK8, NTS, AKR1B10, PXMP2, SLC16A5, NLGN4X, IMPDH2, AEBP1, LGR4, AKAP12, PDPN, EFEMP1, SORBS1, SPARCL1, CAB39, SMTN, NME3,
SLC6A14, S100P, KCTD3, NKX3-1, CALB1, DKK3, COL5A1, CCL21, NFIB, SYT1, NUP85, PGAM1, LTBP2, CDK14, HDAC4, VKORC1, FKBP9, DNPH1, NT5E, MDK, CXCL3, SERPINB4, TOM1L1, NAT1, COL9A3,
SORBS3, CHODL, LUC7L3, FADS1, CSRP3, LSM7, COL18A1, KLK2, SUCLG2, SRGN, MAGEA3, NCAPD2, REX1BD, DEGS1, PLLP, STON1, ANP32E, ID4, ATP5F1D, PTGER3, PDGFRA, PTMS, ANXA6, CIAPIN1, MRPL12
